Organism: Mus musculus
Source: Enrichr library Gene Perturbations from GEO
Set type: genes differentially expressed after knockdown, knockout, mutation or overexpression of the named gene
Resource: http://www.ncbi.nlm.nih.gov/geo/

Up-regulated or higher (373):
1700081D17RIK, 1700095J03Rik, 2010106E10Rik, 3830403N18Rik, 4921528I07Rik, 4930448F12Rik, 4930503E14Rik, 4930579F01Rik, 4931400O07Rik, 4933436I01Rik, 5530401A14Rik, 5730596B20Rik, A230006K03Rik, A2m, Acsm2, Acta1, Adad1, Agtrap, Akr1c21, Akr1cl, Ankrd34b, Ankrd55, Ap3m2, Apln, Apol6,
Arl14, Armcx1, Atp12a, B4galnt2, BC020077, BC027057, BC030867, BC051076, BC055107, BC061039, Bcl2l14, Bmp8a, Btc, Btnl1, Cadm2, Ccdc18, Ccdc42, Ccer1, Ccr2, Cd209e, Cdkl3, Cdon, Cebpg, Cenpn, Cfap184,
Chn1, Chrdl2, Clec4n, Cmtm2b, Cngb3, Col6a6, Creg2, Crisp2, Crispld1, Cryga, Cryge, Csad, Cstad, Ctdspl2, Cthrc1, Cts3, Ctsc, Ctse, Cylc1, Cysltr2, Daw1, Dbp, Dcstamp, Defb8, Depdc1b,
Dleu7, Ect2, Edil3, Efcab10, Efhc1, Egflam, Elovl4, Ermn, Esx1, Fam124a, Fam170b, Fam24b, Fancb, Fat3, Fbln5, Fcmr, Fgf3, Fgf7, Fnd3c2, Fsip1, Fuca1, Galr1, Galr2, Gcsh, Gje1,
Gkn2, Glra1, Glra3, Gm4736, Gm5088, Gm5127, Gm9758, Gml2, Gngt1, Gpr12, Gpr141b, Gpr149, Gpr33, Gpr34, Gpr37, Grk4, Grm3, Gstt4, Gzmc, Gzmg, H2-Aa, H2ac4, Has3, Hcn1, Hdx,
Hpgds, Htr1f, Htr2c, Ift70a1, Igk-V12/13, Igkv13-73-1, Igkv8-27, Il18rap, Ip6k3, Itln1, Kcnip1, Kctd19, Khdc1a, Kif18a, Klk1b7-ps, Klrc1, Krtap16-3, Krtap19-1, Krtap4-2, Lalba, Lce1d, Lce1h, Lcn5, Lgr4, Lhfpl5,
Lilra5, Lmo1, Lmod2, LOC633385, LOC639928, LOC666214, LOC668257, Lrp1b, Lrrc2, Ly6i, Magea1, Magea9, Mageb16, Mageb18, Magel2, Mbd3l1, Mboat1, Megf10, Mep1a, Misp, Mmel1, Mmp20, Ms4a2, Ms4a7, Msantd1,
Msantd3, Mstn, Muc19, Myh2, Myh4, Nhlh2, Nipal2, Nlrp4b, Nmbr, Nme8, Nobox, Nt5el, Odad1, OLFR301, OLFR64, Olfr899, Or10d5, Or12e1, Or12j3, Or13a27, Or1ad1, Or1n1, Or2a25, Or2ag2b, Or2aj6,
Or2b7, Or2bd2, Or2p2, Or4a2, Or4a68, Or4a71, Or4b12, Or4b1d, Or4c1, Or4c110, Or4c114, Or4d5, Or4f47, Or4f58, Or4g16, Or4k36, Or4k45, Or4k48, Or4l15, Or4p8, Or52a24, Or52n20, Or5ac20, Or5an6, Or5an9,
Or5aq6, Or5b112, Or5b124, Or5b24, Or5b96, Or5d35, Or5h18, Or5k17, Or5k3, Or5p54, Or5p80, Or5w15, Or6b2, Or6c202, Or6c215, Or7d10, Or7g33, Or8b1, Or8b1c, Or8b1d, Or8c8, Or8d1, Or8g18, Or8g21, Or8g28,
Or8g36, Or8j3c, Or8k33, Or9e1, Or9g20, Or9g3, Or9i16, Orc1, Paip1, Pak3, Pappa, Pcdhgb1, Pglyrp3, Pigw, Plcg1, Plch1, Pole, Ppp1r14bl, Prl2c5, Prl4a1, Prss2, Ptpn4, Pwwp3b, Pyy, Qrfpr,
Rag2, Rapgefl1, Rbm31y, Rgs6, Rimklb, Rnase9, Rnf123, Rpusd2, Rspo2, S100a8, Sack1b, Samt4, Sccpdh, Selenbp1, Selenbp2, Serpinb13, Serpinb7, Serpinb9c, Sertad4, Sfta3, Slc15a2, Slc16a4, Slc22a7, Slc2a12, Slc36a2,
Slc9c1, Slitrk4, Sp8, Spata32, Spatc1, Spesp1, Spink8, Mucl2, Sptlc3, Stfa2l1, Sv2b, Sva, Sval1, Svep1, Svs6, Tacr3, Tas2r136, Tbc1d21, Tbpl2, Tcl1b1, Tex26, Tex36, Tlr11, Tmem145, Tmem212,
Tmem225, Tmem255a, Tmprss11b, Tnn, Tnp2, Top2a, Trim52, Triml1, Tssk5, Ttc9b, Txk, Tyw2, Ubash3b, Ugt2a2, Ulbp1, Upp2, Usp29, Vip, Vmn1r180, Vmn1r188, Vmn1r212, Vmn1r32, Vmn1r52, Vmn1r49, Vmn1r5,
Vmn1r65, Vmn1r72, Vmn1r78, Vmn1r85, Vmn2r42, Vsig1, Wfdc12, Wls, Xcr1, Zcchc13, Zdhhc15, Zdhhc25, Zfp273, Zfp385c, Zfp677, Zfp711, Zfp735, Zfp748, Zgrf1, Zic2, Zik1, Zp3r, Zscan30

Down-regulated or lower (227):
4930519F24Rik, A830018L16Rik, Abcc12, Adam2, Aebp2, Ahr, Alkbh4, Ankrd7, Ano9, Anxa10, Aoah, Aph1c, Apol8, Arhgef19, Bnc1, Asns, Atp8b2, BC030476, BC050092, Brca2, Btn2a2, C130023O10Rik, Ca15, Cacna2d1, Cadps,
Calcoco2, Catsperg2, Ccdc158, Cckar, Ccr1, Ccr3, Cfap61, Cnnm4, Coch, Corin, Ctsq, Cyp2ab1, Cyp4a10, Cyp4a14, D830030K20Rik, Ddx28, Dhrs2, Dlx5, Dpysl3, Dsg1a, Dspp, Dusp21, E130119H09Rik, Efcab11, Emx2,
Fastkd2, Fbxo5, Fgf5, Gabra4, Gata1, Gata3, Gfi1b, Gfral, Gk2, Gli1, Glra4, Glt8d2, Gm10413, Gm5089, Gpr183, Gpr4, Gzmn, H1f3, H2-T13, Hamp2, Hnf1a, Hoxa11, Htr1b, Igfbp1, Ighg2c,
Igkv13-76, Igkv13-82, Igkv3-12, Igkv3-3, Igkv4-56, Jph1, Kcnmb1, Klhl31, Krt76, Krtap14, Krtap3-2, Krtap4-7, Lad1, Lax1, Lce1a1, Lhx4, Lingo2, LOC630296, LOC666238, LOC667386, LOC677567, Lrit2, Lrriq3, Lrriq4, Lrrn4,
Lrtm1, Lypd11, Magea9, Mageb2, Mettl21a, Mex3b, Mmp1a, Mtrf1l, Myf5, N28178, Naa35, Nat8f5, Ndnf, Ndrg1, Ngdn, Nlgn1, Oacyl, Oas1b, Oat, Olfr197, Oosp1, Oprm1, Or10ak13, Or10d1, Or10d4c,
Or10h1b, Or10p21, Or1aa2, Or1o3, Or2at4, Or2l13b, Or4c112, Or4c29, Or4e2, Or4f60, Or4k42, Or4x13, Or51ag1, Or51b6b, Or52n2, Or56b35, Or5d43, Or5h17, Or5j3, Or5l13, Or5p68, Or5w8, Or6c208, Or6c214, Or6c65,
Or6c76, Or8g53, Or8k17, Or9a7, Osr1, OTTMUSG00000016703, P2ry10b, Pabpc5, Pcdhb17, Pitx3, Pramel3e, Pramel48, Prl2a1, Prl3b1, Prl3d1, Prl8a6, Prnd, Prr23a3, Prr27, Prss35, Ptchd3, Qsox2, Rcn2, Ror2, Rp1,
Rtn4r, S1pr4, Scel, Sct, Serpinb11, Serpinb9f, Sgo2a, Shprh, Slc4a10, Slc7a13, Slc7a15, Slco6b1, Slfn3, Slitrk3, Smpx, Spef2, Ssxb13, Stfa2, Stra8, Sycp3, Syt17, Tac4, Tbc1d23, Tcstv3, Terb1,
Tlx1, Tmed11, Tmeff2, Tmem154, Tmem215, Tmem98, Tmprss11f, Tmprss15, Tnfrsf13b, Tpbpa, Trap1a, Trim16, Trim25, Trpc4, Tspyl4, Utp20, Vmn1r53, Vmn1r202, Vmn1r220, Vmn1r81, Wasf3, Wee2, Zbtb3, Zfp239, Zfp3,
Zfp606, Zfp622

Gene list: Met knockout mouse GSE8747 sample 2005
Study: GSE8747
